CPC014 VCAP 24H-stk397047-10.0
Homo sapiens, Enrichr library LINCS L1000 Chem Pert

Set type: genes differentially expressed after treatment with a drug or compound
Resource: https://clue.io/

Up-regulated or higher (118):
DPYSL4, TDRD3, TAF6, RBCK1, CACYBP, WSB1, ORC1, STK38, EIF4E, MLNR, SPAG16, SRCAP, KRT4, NRF1, CLEC16A, NFIB, UGDH, AKR1A1, IL16, P2RY2, GNL3L, ZZEF1, FOXC2, ANK2, SYTL2,
SIGLEC8, IFRD1, CLCNKB, NPM1, IL12A, ALOX5AP, IDH3A, KDM4A, NOX4, AKTIP, CYP51A1, IL22RA1, DLEC1, CCR1, LSM14A, IL17RB, EPB41L1, TAF4, CD40, CRTAP, TALDO1, DCAF8, KCTD14, AK2, IGHM,
INPP5B, ADAMTS8, ARHGEF10, ASMTL, APBB2, NASP, PDE4DIP, MVB12B, NPR2, PRKCI, SOS2, LEPR, CEP290, KRT19P2, TNFRSF11B, NR4A2, CD4, CAD, TM4SF1, RGS9, IGF2R, NRSN2, KHDRBS1, KIAA0509, OGFOD1,
P2RY14, XPNPEP2, SPICE1, CTRB2, AASS, ITGBL1, IGFALS, CEP104, TANC2, ITPR1, LPCAT3, PIN1P1, ODAM, UCP3, ACAA2, TM9SF1, ADCK2, LRP3, COPZ1, PIGF, CDH10, GINS3, HTR3A, NPAS2, LY75,
SEC63, HDC, TFCP2, PIGH, NR0B1, MAPK14, NRTN, NEU2, C11orf71, NPHS1, ACRV1, PRCP, SHTN1, HAVCR1, ARHGAP28, ARHGAP19, EPS15, HBB

Down-regulated or lower (131):
CALR ATP5MG GAPDH METRN CMA1 DKC1 DOCK5 CDY1 COL8A1 AIPL1 TIMM17B LRP10 LSR GPR135 CMPK1 ADD1 EXOC7 ADAMTS7 BAX FASTKD2 RETREG2 TBP PIN1 ANXA11 MOG
BRCA2 TMCO1 COG7 CRK PAK6 ATP9A RSRP1 SRC CLCN7 ASGR2 CPNE3 NDUFAF5 PLXND1 ADO DCAF13 APOC4 CD6 FGFR2 NIBAN1 C2 ARF4 ASS1 FAM120A GRN DOCK2
NPEPL1 PLCB3 CCDC33 NGRN LDAH FAM184A CDK14 ELP4 SLC35F6 CA12 ERG28 LYRM1 BCAT1 CPNE1 FEZ2 BACE2 CRYBB2P1 CHKA PSMD2 FBP2 SMNDC1 ETS2 ABCC6 P2RY13 AJAP1
NUP210 RACK1 GPER1 DIAPH1 RAI14 ABCD1 CR2 RAB27A HMG20B CSGALNACT2 CCL5 FAM117A MNAT1 CCL18 ACSL5 ASIC3 DHX9 FAXDC2 CASP7 ESRRA ATP5MJ CRYGC CDK1 CNOT4 ESPL1
RFX5 CSNK1G1 EIF3G ZNF862 CIB2 DDO TPD52L2 CASP3 FRS2 LINC00588 KCNJ13 DHRS2 FADS2 CDHR1 EEF1D ADRB2 TMEM259 APC YJU2 CD84 ATF6 CROCC PSME1 ABHD2 ATP6V0A2
ALDH1B1 AGRN DOK4 ACO2 ABCF1 DBR1
